Cytoplasm Protein Composition PMID16615899
Mus musculus, Enrichr library HDSigDB Mouse 2021

Study: PMID:16615899
Set type: gene signatures collected for Huntington's disease research
Resource: https://www.hdinhd.org/

Genes (397):
Naprt, Blmh, Rpl10a, Thnsl2, Etnppl, Mdh1, Actc1, Pah, Gspt1, Ddah1, Acy3, Arg1, Pnpo, Msn, Anp32b, Rdh16, Ptges2, Aspdh, Ugt1a1, Mvp, Anxa7, Baat, Psma5, Gamt, Aldh9a1,
Gclc, Phpt1, Dnpep, Adh5, Eif4a1, Apoa4, Fah, Eif3g, Tuba1b, Plaa, Prdx5, Aimp1, Hsp90aa1, Shmt1, Nqo2, Ttc36, Lgals9, Iqgap2, Gpt, Gps1, Tpm1, Gstt2, Eif3i, Cbr1, Eif2s1,
Bbox1, Hint1, Cap1, Pfn1, Fth1, Acy1, Idi1-ps1, Sfn, Pabpc1, Eif3e, Uchl3, Aldh16a1, Nme1, Aldob, Nme2, Rgn, Pck1, Mif, Sec31a, Pnp, Sds, Rps28, Me1, Rps20, Fkbp4,
Rpl19, Hpx, Set, Ttpa, Gbe1, Actn4, Gpd1l, Gsto1, Ak2, Cfl2, Fbp1, Adk, Gdi1, Mettl26, Pdxk, Pgk1, Alb, Lactb2, Nudt7, Mthfd1, Atox1, Pgam1, Cops4, Shpk, Tpi1,
Taldo1, Cth, Nit2, Cbs, Akr1a1, Ddc, Pcyt2, Eif4a2, Hspa4, Galk1, Alad, Msra, Hnrnph1, Ywhae, Sdha, Nsfl1c, Cops2, Gpd1, Gykl1, Ugt1a9, Ephx2, Twf1, Rida, Gclm, Pklr,
Eno3, Hibch, Psmd12, Lta4h, Nit1, Tubb1, Qprt, Asl, Anxa6, Arf4, Oplah, Tubb4b, St13, Rab11b, Mat1a, Tdo2, Hpd, Capzb, Ddt, Eif4b, Amdhd1, Apoa1, Acat2, Hnrnpf, Eif4g1,
Ndufb5, Sod1, Anp32a, Inmt, Hspa8, Tpm3, Gstm5, Pdcd6ip, Ugdh, Ttr, Ppif, Plpbp, Ola1, Ran, Cct7, Psmd5, Sult1a1, Dhdh, Vat1, Ppia, Aldh7a1, Ube2n, Macf1, Actn1, Pecr,
Nat1, Ostf1, Hsd17b6, Psmb7, Snx2, Tubb6, Hsp90ab1, Otub1, Arhgdia, Hnrnpab, Mri1, Got1, Hal, Gnb1, Cmpk1, Cand1, Dbi, Anxa5, Pfkm, Stip1, Ahcy, Pvalb, Ywhaz, Paics, Glod4,
Fabp5, Nap1l4, Selenbp1, Abhd14b, Eif4g3, Sec14l2, Kynu, Cops5, Acly, Hyi, Kpnb1, Uba1, Gapdhrt2, Uso1, Vcl, Pter, Gckr, Aldoc, Fabp1, Ppp2r1a, Gfus, Mtap, Acot1, Dpys, Ppid,
Psmc6, Usp14, Blvrb, Acaca, Srm, Gss, Esd, Ckm, Hspa1l, Gstm2, Usp5, Snx1, Dnm2, Idh2, Hagh, Hspa1a, Gnpnat1, Ndrg2, Cct2, Akr1d1, Psmd8, Psmb8, Prkar2a, Rpl32, Gdi2,
Hnrnpa2b1, Ttc39c, Ppp1r7, Prdx2, Aldh1l1, Upb1, Khk, Ptges3, Tubb4a, Eef1a1, Apeh, Aox1, Ak4, Ywhag, Arpc5, Tln1, Mat2b, Eif3d, Tubb2a, Rdx, Pgm1, Kyat1, Wdr1, Tubb3, Fasn,
Lcp1, Blvra, Pbp2, Pdlim1, Gsta13, Spr, Gpt2, Aacs, Cmbl, Fggy, Pls1, Dcxr, Apoa2, Eef1d, Cndp2, Hpgd, Uroc1, Eif4h, Kyat3, Acacb, Haao, Rnh1, Gstz1, Cltc, Gmppb,
Txnrd1, Ftcd, Lypla1, Gpx1, Bpnt1, Ywhaq, Tkfc, Pkm, Sord, Ddx6, Gstm7, Pdcd6, Lap3, Pabpc4, Xylb, Ywhab, Aldh1a7, Actg1, Dnm3, Acss2, A1cf, Rtcb, Coasy, U2af2, Atp6v1a,
Ido2, Cfl1, Ddi2, Gne, Psmb2, Stbd1, Lrba, Scamp3, Psmd9, Ppa1, Gnmt, Cps1, Rps16, Glo1, Tpmt, Qdpr, Isoc1, Pgd, Dstn, Ywhah, Eif3m, Sar1a, Fdps, Agxt, Atic,
Capza2, Aldh8a1, Hmgcs1, Ap1m1, Psme2, Actb, Sephs2, Calm1, Gstt1, Tgm2, Sec14l4, Grhpr, Gphn, Gsr, Impdh2, Arf1, Csad, Naxe, Tkt, Vcp, Dera, Dpp3, Dpyd, Galm, Aldh1b1,
Hnrnpd, Pls3, Hacl1, Prdx6, Stard10, Capza1, Prep, Aldh2, Nap1l1, Idh1, Rpl23, Xdh, Papss2, Mgll, Ugp2, Ldha, Shmt2, Tuba4a, Iah1, Lasp1, Park7, Comt
